# Krasg12C Produces Driver-Limited Collateral GSE130616 2

Organism: Homo sapiens
Source: Enrichr library RNAseq Automatic GEO Signatures Human
Set type: genes differentially expressed between conditions of a GEO RNA-seq study

Up-regulated or higher (250):
ABHD2, AC008074.1, AC008810.1, AC009022.1, AC009060.2, ACSL1, ACSS1, ADAM9, ADD3, ADRB1, AFF1, AGR3, AHRR, AL135745.1, ALDH3B1, ALYREF, AMY1C, AMY2B, ANK3, ANXA1, APEX1, ARFGEF1, ARK2N, ATP13A3, ATP8A1,
B3GALT4, B3GNT5, BCAS1, BCAT1, BCL2L2, BKGD, BMF, BSDC1, C2CD5, C2orf76, C4orf33, CAB39, CCDC152, CCDC80, CCN1, CD24, CD47, CD9, CDC26, CDH1, CERS2, CFI, CFLAR, CIAO2A, CIPC,
CLDN23, CLEC7A, CLIC5, COA6, COL21A1, CRTC2, CTSH, CTSS, CTSV, CUL4B, CYP1A1, CYTH1, DCAF12, DCAF8, DCLK1, DENND3, DUSP10, EAF1, ECEL1P2, EIF4A2, EMB, ENPP4, EPB41L4B, EPHX2, EPS8,
ERBB2, EYA1, FBXL16, FBXL17, FGF9, FLVCR2, FNBP1L, FOXA1, FOXK1, GAGE13, GBP2, GDPD3, GLCCI1, GLYR1, GPNMB, GRAMD1C, GRAMD2A, GRHL3, GTF2IP4, GULP1, H1-2, H2AC18, H2AC19, H2AC6, H2BC18,
H2BC21, H3C10, HEXIM1, HMCES, HOPX, HS2ST1, IARS2, ID2, ID3, ID4, IFT57, IKZF2, IMPA2, INO80D, INPP4A, JDP2, KLF10, KLHDC8B, KLHL2, KRCC1, LEPROT, LFNG, LGALS3, LIMA1, LMBRD1,
LRRC4, LURAP1L, LYSET, MAGEA8, MAGED1, MAN2A1, MANBA, MARCHF3, MARVELD2, MBTPS1, MECOM, MED1, MEF2C, MFSD6, MME, MTA1, MTERF4, MTURN, MUC1, MUC15, MYH14, MYLIP, MYO5C, MYO6, NBEA,
NCOA4, NEBL, NECAP2, NET1, NFIB, NHSL3, NR2F2, OTOR, PBXIP1, PCDH7, PCGF2, PCP4L1, PDIA4, PGM5P2, PHF2, PHF8, PIK3IP1, PLAU, PLEKHA7, PLEKHS1, PNMA1, PPIC, PPP1R2, PPP3CA, PPP4C,
PRICKLE1, PROS1, PRR15L, PRSS23, PTPRF, PXK, RAB11FIP1, RAB11FIP4, RABGAP1, RABGGTB, RAPGEF6, RCC1, RCC2, RDX, RNF103, RNF128, RNF144B, RNF213, RORC, RP11-36C20.1, RP11-468E2.1, RP11-561B11.2, RPRD1B, RWDD3, RYK,
SEC61G, SELENOP, SERINC5, SFTA3, SIK1, SLC20A2, SLC2A12, SLC35D2, SLC39A7, SLC44A1, SLFN5, SLIT2, SMIM14, SMPD1, SPIDR, ST6GALNAC2, TANK, TDRD7, TENM3, THOC3, THSD7A, TJP3, TM7SF2, TM9SF2, TMED2,
TMEM106B, TMEM123, TMEM265, TMEM43, TMPRSS2, TOB1, TP53INP1, TRANK1, TWF1, UBFD1, UBL3, UHMK1, UNC50, UNG, USP19, VASN, VAV3, WRNIP1, YBX1, ZBTB38, ZBTB41, ZBTB6, ZFP36L2, ZNF117, ZNF146

Down-regulated or lower (250):
LTO1 ETV5 TUBB TFRC TCF19 PHLDA2 CTPS1 PHLDA1 TUBA4A IER5 GALNT6 CENPU CIP2A GALNT10 DHCR7 NKX1-2 SLCO4A1 ANGPTL4 SNRPA1 TIMELESS AKAP12 BUB3 ARL4C THOP1 BRCA1
JPT1 DUSP5 CTNNBIP1 PCNA TYMS CALML4 MPHOSPH6 SH3KBP1 PAICS SLC2A1 TUBA1B SCD RAI14 ADM CEMIP H2AX POLA1 KIF4A HSP90AA1 FANCA RANBP1 CCNB1 ZNF3 DEPP1 PGK1
MKI67 MCM7 SMAD3 MCM2 FDFT1 ACP6 VRK1 PDE9A TGM2 ENO2 PCLAF RRM2 FARSB SACK1A POC1A TPI1 EPOP TUBA1C CDCA7 CDC45 DHRS9 AC017081.1 CLSPN ANKRD37 CDCA5
MCM6 SPC24 FOSL1 POLA2 S100A2 INSIG1 CENPW ITGB6 SERPINE2 TNFAIP8 HK2 NOP56 SAPCD2 SRPX2 E2F1 NCAPG AK4 SNRPD1 RAD51AP1 FHL2 HMGA2 LDLR RFC5 IER3 FABP6
RIN1 CDT1 TK1 GTSE1 FAM216A PRDM1 MXD1 POLR1G UPP1 MYEOV DDX24 ITFG2 H4C3 TNFRSF10B CCND1 HPCAL1 PKMYT1 RP11-497H16.7 SLC16A3 EREG SPAG5 FEN1 ASPH LRP8 RMI2
NFIL3 UCK2 TMEM156 TOP2A COL8A1 NASP STMN1 LMNB2 PAQR4 ADAM8 HILPDA DCBLD2 KRT18 AC017081.3 DUSP6 PIMREG ZNF490 CSE1L TCIM HES1 NTMT1 MCM8 TCOF1 UBE2T TUBA1A
PDK1 RAB27A TUBB2B CTNNB1 CDC25A DTYMK RAN MET EGR1 NDC80 BIRC5 RANGAP1 HJURP PLCD3 CDK2 ATAD2 JAG1 MCM4 WDR5 CDCA4 BORA NME1 MAD2L1 GEMIN4 ISG20
LDHA DSCC1 ENO1 MYBL2 MCM5 ETV1 TGFA NETO2 TNFRSF10A HMGA1 FAM162A CDC6 RAD51C TMPO VPS13D TXNDC17 SPC25 WDR90 TPX2 DUSP4 MMAB GDF15 ANKRD36C ZNF695 CEP78
CDK1 OTUB2 FOXA2 ZWILCH GINS2 KLF7 SNRPG RPS10-NUDT3 NCAPG2 SAT1 HELLS FABP5 AK2 RRM1 FADS1 MCM3 RUMY4 NUSAP1 FADS2 MCM10 NKD2 LSMEM2 FANCI HMGB3 EIF2B3
MVK MFSD2A BRI3BP PRC1 RFC2 AC066615.1 CKAP2L HSPH1 UBE2S AURKB FDPS POLD3 TUBB4B POLR3K NCAPH CKS1B AREG CHAF1A RAD51 RNASEH2A CIMIP2A SLC2A3 ETV4 BLM STC2

Study: GSE130616
